MCF7 COSTUNOLIDE 10NM 24H
Homo sapiens, Enrichr library Sciplex Drug Perturbation Signatures 2025

Set type: genes differentially expressed after treatment with a drug or compound
Resource: https://jaspar.elixir.no/

Up-regulated or higher (498):
ABHD17B, ABHD18, ACBD6, ACER3, ACIN1, ACTL6A, ACTN1, ACTR2, ACTR3C, ADAMTS19, ADCY8, ADIPOR2, AEBP2, AFDN, AFG2A, AGO2, AGPAT3, AHCYL1, AHNAK, AKAP13, AKAP9, ALDH3A2, AMBRA1, AMZ1, ANK3,
ANKS1B, ANXA7, AP1G1, APBB2, APOD, APRT, ARF1, ARFGEF1, ARFGEF2, ARHGAP26, ARID2, ARIH1, ARL8A, ARPC2, ARPP19, ARSD, ARTN, ASAP2, ATE1, ATF5, ATF7IP, ATL3, ATP13A3, ATP5F1E, ATP6V1G1,
ATRX, ATXN3, ATXN7, ATXN7L3B, AURKA, BAG1, BAZ1B, BAZ2B, BCL2, BCL2L1, BMPR2, BOD1L1, BOLA1, BPTF, BRD10, BRD4, BRD7, BRWD1, CA12, CALCR, CALM1, CASK, CBX5, CCDC186, CCNI,
CDK5RAP2, CEP104, CEP135, CEP192, CEP83, CFAP44, CHD8, CHD9, CHST15, CKAP5, CLDN9, CNOT1, COP1, COPG2, CSDE1, CST3, CTBP2, CTCF, CTNND2, CYB561, CYB5R1, DAAM1, DAND5, DCBLD2, DCDC2,
DDI2, DDX17, DDX24, DEK, DENND4A, DENND4C, DESI2, DGKH, DHX9, DIP2A, DIP2B, DIP2C, DLG1, DNAJC5, DNM2, DSCAM, DSPP, ECE1, EEF1A1, EEF1A2, EEF2, EEIG2, EIF3A, EIF3B, EIF3I,
EIF4G3, ELAPOR1, ELOF1, EMC8, EMCN, EMP2, EP300, EP400, EPCAM, ERBIN, ERC2, ERCC6L2, ERN1, ESR1, ESYT2, FAM120AOS, FAM174B, FASN, FBXL19, FBXL20, FCHO2, FIS1, FLNA, FLOT2, FNDC3B,
FOCAD, FOXO1, FOXO3, FTH1, FUBP1, FXYD3, FZD9, GAREM1, GFRA1, GLRA3, GLTP, GLUL, GMEB1, GNAS, GNS, GOLGA4, GPC6, GPRC5A, GREB1, GREB1L, GSE1, GTF2I, H1-10, H2AC6, H2AX,
H2BC8, H3-3B, HCFC1, HDDC2, HDLBP, HECW2, HERC1, HIF1A, HMGB2, HNRNPA0, HNRNPA1, HNRNPUL1, HOMER2, HP1BP3, HRNR, HSP90AA1, HSPA5, HTATSF1, IARS1, IGFBP4, IGFBP5, IMMP1L, IMPDH2, INPP4B, IP6K1,
IQANK1, IST1, ITGB5, JAK1, JARID2, KHSRP, KIAA1549, KLC1, KLHL22, KLHL36, KMT2A, KMT2D, KMT2E, KRT18, KRT19, KRT8, KTN1, KYNU, LAMA5, LAMP2, LARP1, LDHA, LDLRAD4, LIMS1, LMBR1,
LOC112694756, LPCAT1, LRBA, LRP6, LRSAM1, LTBP1, MACC1, MACF1, MAGI3, MAP4, MAP4K4, MAPK14, MAPKAP1, MARCHF7, MARCKS, MARVELD2, MARVELD3, MAST2, MAVS, MBOAT7, MCCC2, MCM9, MDM2, MED13, MED13L,
MICAL3, MIPOL1, MKI67, MLEC, MLLT3, MLPH, MLXIP, MMAB, MREG, MRPL13, MRPS18B, MRRF, MSI2, MTFR1, MYO5A, MYO9A, NAE1, NBEAL1, NBPF14, NCAM2, NF1, NPEPPS, NPM1, NR2F2, NR3C1,
NSD1, NUCKS1, NVL, NXNL2, OSGIN2, OST4, PABPC1, PACS1, PARD3, PARP4, PATJ, PBX1, PCNT, PCSK6, PCYT1A, PDXK, PHACTR2, PHC3, PHIP, PIGU, PKN2, PLCB1, PLCB4, PLEKHA5, POLA1,
POMGNT1, PPFIA1, PPM1E, PPM1G, PPP1R9A, PPP2R1A, PPP6R3, PRDX1, PRELID1, PRELID2, PREX1, PRKAR2A, PRKDC, PRMT3, PRRC2C, PRXL2A, PSMB5, PTBP2, PTK2, PTPN13, PTPN21, PTPRF, PTPRG, PTPRK, PXDN,
QRICH1, R3HDM1, R3HDM2, RAB31, RAB3D, RABGAP1, RACK1, RAD23B, RAD54L2, RAN, RANBP9, RAP1A, RBM10, RBM25, RBM33, RBPJ, RCAN2, RERE, REST, REV3L, RFX2, RHOBTB3, RHOD, RICTOR, RNF103-CHMP3,
RNF115, RNF130, ROCK1, RPL13A, RPL18, RPL19, RPL4, RPL7, RPL7A, RPLP0, RPN1, RPN2, RPS11, RPS12, RPS27, RPS3, RPS7, RPS8, RPSA, RREB1, RRM2, RTN4, RUFY1, RXRA, SACK1B,
SAE1, SAMD1, SBF2, SCAPER, SCD, SEC16A, SEC24B, SECISBP2, SENP5, SERPINA2, SET, SETD5, SF3A3, SFTPA2, SFXN1, SFXN2, SGCG, SGMS1, SHANK2, SIDT1, SIPA1L2, SLC12A2, SLC25A24, SLC25A29, SLC39A6,
SLC6A14, SLCO3A1, SMAD3, SMARCD2, SMC3, SMC5, SNAP29, SNX14, SNX27, SORT1, SPATA17, SPATS2, SPIDR, SPIRE1, SPNS1, SPSB1, SQLE, SRGAP1, SRSF10, SSBP2, STAG2, STARD13, STC2, STK38, SUCLG2,
SUGP2, SUMO2, SYDE2, SYNPO2, SYTL2, TACC2, TANC2, TAOK1, TASOR2, TBC1D22A, TBC1D5, TBC1D9B, TBCK, TBL1X, TBX2, TCF7L2, THADA, THAP4, TKT, TM9SF2, TM9SF3, TMCC1, TMEM64, TNFRSF21, TNKS2,
TNPO3, TOM1L2, TOR1AIP2, TPD52L1, TPT1, TRAM1, TRAPPC10, TRIM56, TRPM7, TSG101, TTC17, TTC3, TYW1, UACA, UBA52, UBE2G2, UBE2K, UBE4B, UBQLN1, UBXN7, UFL1, UGCG, UGDH, UQCRH, USP3,
USP32, VCP, VPS41, WAPL, WASF2, WDPCP, WNK1, WWC1, WWOX, YME1L1, YTHDC1, ZFAND3, ZFHX3, ZFP36L1, ZFR, ZMYND8, ZNF217, ZNF251, ZNF362, ZNF398, ZNF592, ZNF75D, ZNF785

Down-regulated or lower (500):
ADAMTS17, LMAN2, ZNF292, RNF4, E2F7, SYNE2, PPP3CA, PLEKHA7, HIVEP3, PAFAH1B1, EMC3, BCAS3, CHD6, PRKCA, SLC1A5, VPS51, ZNF761, USP33, MRPL4, TPCN1, PPP3CB, FANCD2, TPM3, TESK2, OLA1,
NCKAP1, ABCA12, LONP2, ITGB1, RPL11, XRCC6, RC3H1, NEK1, NSD3, EIF2AK3, TNRC6B, RAD9A, HELZ2, WDR62, SRPK2, LLGL2, LIN52, PTGES3, TATDN1, RPS6KA5, EZH2, UBE2E1, GPR107, LITAF, ZNFX1,
TAF7, ZDHHC20, FUBP3, THBS1, DHX40, MACROH2A1, NOTCH2, ITCH, BSG, RAB3GAP2, SIL1, WARS1, LMNA, FMN1, FGF12, OXNAD1, PRKCE, FAM193A, MAN2A1, COBLL1, ENO1, B4GALT1, METTL2A, TJP1, ASCC3,
NUP210, TPR, SEMA3C, SUMF1, PBX3, WASHC5, RPRD2, MALRD1, POM121C, TUBD1, PPP2R5C, PTPN11, GSK3B, SAFB, MARK3, TBK1, EIF3H, SPC24, APPBP2, HELZ, NCKAP5, RYBP, FZD6, YWHAQ, PRPF40A,
RPL28, MYO16, CFAP97D1, IFI6, TNRC18, SULF2, GCN1, ENSA, ACAP2, ROBO1, MCM7, TAPBP, TPI1, CCNK, STK38L, NT5DC1, ACLY, CEP89, PROC, SERBP1, RSBN1, PPP6R2, GIPC1, PITPNB, PIK3C2B,
ZBTB43, CSRP1, SQSTM1, ECPAS, BAG3, BDP1, SRRM2, MTMR14, ABCA5, AVL9, MAML3, EPC2, SETX, RNF121, ICMT, SIAH2, PARN, RCOR1, CLDN3, PHYKPL, WDFY3, FNBP1, SMC4, PTPN1, SF3B2,
SLC9A7, SLC38A10, DMTF1, NR4A3, GGA2, CHAF1A, FANCC, CCDC125, SEPTIN6, EEIG1, PITPNC1, TAMM41, C1QBP, TBCD, CHURC1, SP3, PSD3, SS18L1, PRAG1, UBAP2, ATP6AP1, MPP2, DTD1, SLC35E3, ALCAM,
CDKAL1, ATRNL1, SMARCA4, HEATR6, CDK4, RMDN1, CYP1B1, GNB1, LTAP1, PURB, RANBP17, PLEKHA8, MAP2K1, ST6GALNAC2, PTRH2, PHF3, RHPN2, PPIB, CGGBP1, ADAM17, RPS27A, TCEA2, PHPT1, TUBA1B, WDR26,
CCSER1, CHCHD3, HDGFL3, IRS1, COPA, KANTR, EPB41L5, ETFA, NCOA3, CLPTM1, GAPDH, KIF21A, RPL29, THRB, VMP1, ISG15, TMEM258, ATP9A, CSE1L, ADAM10, GTF3C2, YWHAZ, SREBF2, RAD51B, NR4A1,
ZSWIM6, CTNNA1, TRA2A, FANCA, PPP1R13B, MACO1, FANCI, MRPS34, ASAP1, STAT1, MIDEAS, LAPTM4A, CDK6, ANKRD13C, RBL2, ARID5B, PDIA6, KIF3B, AGAP1, TMED8, ACTN4, GOLGA1, VPS35, VSIG10, GABPB1,
TMEM181, ORC4, TRAPPC12, KIF1B, CTPS2, FER, MAU2, RPL15, MYH9, USP6NL, ASF1B, BRMS1L, LRCH1, RAD18, EVL, SRP54, ANKRD11, AZIN1, FBP1, IMMP2L, FAU, NUFIP2, RPL32, FDPS, DDX6,
CELF1, KDM2A, NBEA, CEP78, FCHSD2, TRIOBP, GPATCH8, BLTP3A, FZR1, PARD6B, MSRA, RPL38, GLYR1, CERCAM, MCMBP, ABCC5, RHOC, GOLGA2, GEMIN5, POLR2A, RTN3, TPD52, DIAPH3, TMED10, CDC27,
TOP1, RPLP2, ITGB4, LGALS3BP, POC1B, LAMTOR4, NFATC2IP, CALR, RTF2, SKA2, TPBG, PTGES2, LRIF1, NFE2L1, RBBP5, HIPK3, ZNF791, MYADM, ADCY9, SIPA1L1, XBP1, TPM4, XPO1, SAP30BP, SLC9A2,
CRK, RALY, VDAC2, MYH14, SGPP1, FLNB, P4HB, STAT6, MFSD12, ANKFY1, FKBP5, AFF1, VEZT, PTPN18, IGF1R, UBA2, SH3BP5, PKM, LMAN2L, LYPD6B, MON2, ATAD2, NUMB, RAP1B, CBX4,
BTN3A3, UBXN2A, EPB41, CD44, TRIP11, ANKRD12, BTBD7, EIF2S1, ACTR3, LRMDA, XPO5, KIAA1671, NRG3, USP34, SASH1, PTPRA, CELSR1, RPL37A, GCLC, SLC27A4, CCNL1, CDC42, MYB, UBR5, MRPS11,
ACAA1, STOX2, ZNF789, CLOCK, TRIM14, ERC1, HMCN1, SMPD4, MACROD2, PDZRN3, PCGF6, CDT1, BICDL1, SPPL2A, TMEM165, SLC20A2, CD46, CTSD, RNF149, PLEC, SPDEF, AP2M1, ATP8B1, SMYD3, MYO1E,
PPA2, SDK1, PRDX5, PLEKHA6, NCOA2, MYO6, AREL1, SETBP1, ARMH3, TBC1D9, RBM23, PARG, RPLP1, YWHAE, MMS19, MYO9B, TMEM164, KDM2B, UVRAG, AKT1, CLASP1, USP9X, VCL, VTI1A, RBM26,
MCM3AP, SEMA4B, STRN, TFF1, DST, PAPSS2, PIAS1, SNRPD2, GPATCH2L, ITM2B, LCORL, CPA6, PIGB, SKIL, RPL8, RPS6KB1, BRIP1, HOOK2, MACROD1, GALNT3, PRKCSH, BMP7, SSH2, AGR2, MARCHF5,
STIP1, NRP1, DCPH1, ASXL1, RNF114, DIPK2A, COX5B, DCTN5, DDX42, PLXNA4, DPP9, PPP1R21, LDLR, MCM4, ABCC1, RRBP1, NFIB, XPO6, ENOSF1, ATP2B4, GON4L, CSTPP1, RNASE12, TOP6BL, ZNF708,
DHDDS, UBE2D2, SCUBE2, SMIM14, HSPB1, CLIC4, NHSL1, RC3H2, ULK4, MPP7, EZR, LRP10, RPL30, PODXL, PPP2R5E, EEA1, MAP4K5, GATA3, AK1, DLGAP3, OXR1, CNOT6L, NT5C2, MPG, HS3ST3A1
